FEM1C
Homo sapiens, Harmonizome dataset CM4AI KOLF21J CRISPRi Gene Perturbation Atlas

fem-1 homolog c (C. elegans).  (NCBI Entrez Gene Database, 56929)

Set type: gene perturbation
Association: gene-gene perturbation associations by differential expression of gene A following perturbation of gene B
Measurement: gene expression by RNA-seq

Increased expression (256):
SIAH3, GPER1, ERICH6B, RPE, EIF3CL, PRODH2, GIMAP7, BOLL, FOSB, C10orf67, C16orf78, SCRT1, KRT17, SPMIP11, ADIRF, SLC11A1, C6orf118, RASAL3, SLC37A2, HIGD1C, TMEM121, SIRPB2, BTN1A1, P2RY2, RTL5,
ACSM4, MBLAC1, CD163, SIGLECL1, ADGRE1, KNG1, KLRK1, CELF6, SPINK7, TMEM176A, FABP1, C19orf67, ZNF467, UNC13C, F7, PTGER1, TDRD9, EDDM3A, TMEM72, KCNE1, C8orf74, GNG13, CPLX1, KISS1R, TRPV5,
OTUD6A, LYNX1, CASP4, CLEC19A, CSTL1, GDNF, XCL1, MUSK, ASPA, SHCBP1L, GPR26, GIMAP1, OIT3, SCG2, DNMT3L, MGAT4D, TCERG1L, RSPH4A, APOBEC3H, ABCC12, MIOX, MYPN, RAB36, OR52E5, SPATA22,
GCSAM, ROPN1B, EIF2S3B, LITAFD, NOTCH2NLB, DEFB109B, H2BK1, CD8B2, CTXND1, H4C14, SPDYE9, CCDC187, CCN5, DNAI7, GATA4, DYNAP, TNFRSF17, TEX101, PCDHB10, PCDHB11, ATP13A4, FPR1, TBX20, PLVAP, SELPLG,
NYAP1, NKAPL, IL31RA, CBLN3, VCX3A, PGLYRP1, CCR4, FOXI2, C1QL2, KLRF1, SLC9A3, TLR9, OVOL3, IL5, IL6, FAM167A, RORC, IL21R, DQX1, BTNL9, AQP8, PKHD1L1, GCOM1, NANOGNB, NPFFR1,
HKDC1, MUC17, ERICH3, MRLN, CEACAM16, PLEKHS1, PLA2G4D, ERMN, SMIM22, NGB, ALAS2, GP1BB, KRT3, NPPA, DNTT, ANKS4B, CA5B, LHX2, TRIM7, GPR150, SERPINB5, KCNA7, LAMB4, LAMB3, SMPD1,
DRC7, OR14J1, DLX2, ITGAL, PLA1A, TEX12, SST, KLK3, CHRNA1, VSTM5, ANKRD55, DMRT3, GSTA1, FOXS1, NLRP3, PPP1R3A, PADI1, CD33, TSKS, DDX53, TGM7, TGM5, ART1, FAM81B, TGM4,
IRX1, NXF3, IRX5, FUT5, ANGPTL3, HHIPL2, EPX, AQP1, ZNF648, NLRP5, CACNG3, IFITM10, OR56A1, ZNF892, ERICH6, ORMDL2, DENND1A, CCT7, MEGF6, BLOC1S3, UBA2, RCCD1, ZCWPW1, CTTN, COL4A5,
RFPL3, NPIPB13, PWWP3B, ERCC1, POLR3C, PRELP, ZNF266, PAIP2B, PSMD1, HDHD2, CWC22, NELL2, THEMIS, PIGV, MMP28, ORMDL1, ZNF700, CAV3, GLRX5, CALN1, TIMP4, DNAJB9, NOS1, STEAP1B, PDHB,
HEXIM1, PTCH1, SPACA6, SLC17A5, H1-2, PCDHB13, RAD51AP2, ASB12, IGSF22, PDSS2, MICU3, APBA2, ATG10, SNTG1, VRK3, RALGAPB, CCDC174, SYT1, RBM4B, DPF1, TMEM132A, TK2, EMC3, MFSD2A, TOE1,
MIF, EXD2, CCDC120, CCDC28A, TRAPPC10, MT2A

Decreased expression (114):
HSD11B1 CR1 BARX1 TNS1-AS1 BMP8A TAL2 ANKRD34A DPPA3 LOC105378220 SPMIP7 ASCL2 PRRX1 ACKR4 CD177 SEZ6 ADGRE3 ZNF99 INSYN1 OTOA FKBP6 KLB CSF1 LEF1 NHLRC1 C1orf87
TMIE OR2A25 KLK1 ME3 IL18 IGF2R C2CD4B TMEM62 PAGE4 C10orf105 NRIP2 SMIM47 CYGB ZNF512 ARSK IKBIP CARMIL2 TFAP2E TCEA1 DMAP1 ZNF383 MPV17L2 FBLIM1 ZNF829 RND3
MIOS PLA2G4B INSM1 SLU7 KLK8 FRRS1L ZNF493 ERICH1 UCK2 WDR76 SNX2 LASP1 RAB5A PCID2 ZNF616 MTMR4 EPCAM FGF19 TMEM191C RAC1 GPNMB EPN3 ANKRD23 PRMT6 BCDIN3D
ABLIM1 MYO1D PREB DHRS11 HERC6 TTC39C RGN DENND2D ZFP57 ZNF140 MASTL MRPL15 PLCE1 NPW ZNF195 PAXIP1 RMND1 KLF10 SPOPL CMIP G3BP2 TIPARP PFKM LINGO1 RNF181
RBM41 MORN2 SLC5A3 KLHL18 EXOSC5 OXSM LLPH NLRX1 CARHSP1 PEX11A RBL2 SOAT1 ICAM3 TP53
